Palmatine (chloride)_HS-578T
Homo sapiens, Harmonizome dataset Tahoe Therapeutics Tahoe 100M Perturbation Atlas

Palmatine (chloride) perturbation in HS-578T cell line (Tahoe Therapeutics)

Set type: drug perturbation
Association: gene-drug perturbation associations by differential expression of gene following drug perturbation
Measurement: gene expression by RNA-seq

Increased expression (100):
FN1, PLOD2, SERPINE1, COL6A3, GAPDH, TRIO, CD44, MYO10, SPOCK1, WWTR1, FTH1, DCBLD2, FNDC3B, GLIS3, RUNX1, LAMC1, ADAM12, ITGB1, ZBTB38, LDHA, FAT1, ECE1, VCAN, MYH9, SMAD3,
ITGA2, EXT1, PPFIBP1, EDIL3, JAG1, SLC4A7, ST3GAL1, IMMP2L, HIVEP2, IL6ST, KLF7, LTBP1, NAV1, MSN, NR3C1, RIGI, EGFR, GRB10, HSP90AB1, MAP4K4, ATXN1, NALF1, HAS2, SDC2, TPM1,
GFPT2, STAT1, ADAM19, ARRDC3, IFIT3, SOD2, RICTOR, EPHB1, CSF1, ASPH, ANXA5, ALCAM, VCL, CNTN5, COL5A1, YWHAQ, HDAC9, NOTCH2, STK38L, ADAM9, MED13L, ATP2B4, SETBP1, FBXL7, VEGFA,
MARCKS, FLNA, WWOX, PALM2AKAP2, ZBTB20, ZNF644, PRKDC, PTK2, NHS, ITGAV, SVIL, ADAM17, SQSTM1, HNRNPA2B1, MAGI2, TNIP1, MACF1, RSAD2, MGAT5, TNS1, HSP90AA1, SPRED2, ANO6, TNFAIP3, SEPTIN9

Decreased expression (100):
- HSPA5 (heat shock protein family A (Hsp70) member 5)
- COL1A1 (collagen type I alpha 1 chain)
- NDRG1 (N-myc downstream regulated 1)
- TIMP3 (TIMP metallopeptidase inhibitor 3)
- HSP90B1 (heat shock protein 90 beta family member 1)
- TMSB10 (thymosin beta 10)
- VIM (vimentin)
- TMEM158 (transmembrane protein 158)
- IGFBP3 (insulin like growth factor binding protein 3)
- MT2A (metallothionein 2A)
- PTMA (prothymosin alpha)
- ADAMTS6 (ADAM metallopeptidase with thrombospondin type 1 motif 6)
- TM4SF1 (transmembrane 4 L six family member 1)
- KCNMA1 (potassium calcium-activated channel subfamily M alpha 1)
- S100A9 (S100 calcium binding protein A9)
- RRBP1 (ribosome binding protein 1)
- RPS6 (ribosomal protein S6)
- LOX (lysyl oxidase)
- RPL35A (ribosomal protein L35a)
- GOLGA4 (golgin A4)
- COL1A2 (collagen type I alpha 2 chain)
- EIF1 (eukaryotic translation initiation factor 1)
- HLA-B (major histocompatibility complex, class I, B)
- CALR (calreticulin)
- CAVIN1 (caveolae associated protein 1)
- P4HB (prolyl 4-hydroxylase subunit beta)
- DPYD (dihydropyrimidine dehydrogenase)
- GARS1 (glycyl-tRNA synthetase 1)
- ENO1 (enolase 1)
- IER3 (immediate early response 3)
- CANX (calnexin)
- TPT1 (tumor protein, translationally-controlled 1)
- RPS8 (ribosomal protein S8)
- P4HA2 (prolyl 4-hydroxylase subunit alpha 2)
- MTDH (metadherin)
- ARFGAP3 (ARF GTPase activating protein 3)
- LMNA (lamin A/C)
- SPARC (secreted protein acidic and cysteine rich)
- STC1 (stanniocalcin 1)
- ACTG1 (actin gamma 1)
- RPLP2 (ribosomal protein lateral stalk subunit P2)
- LMAN1 (lectin, mannose binding 1)
- COL3A1 (collagen type III alpha 1 chain)
- RPS21 (ribosomal protein S21)
- SERPINE2 (serpin family E member 2)
- CAMTA1 (calmodulin binding transcription activator 1)
- TMSB4X (thymosin beta 4 X-linked)
- F3 (coagulation factor III, tissue factor)
- CADM1 (cell adhesion molecule 1)
- GBE1 (1,4-alpha-glucan branching enzyme 1)
- FTL (ferritin light chain)
- MAP4 (microtubule associated protein 4)
- EGR1 (early growth response 1)
- ANKHD1 (ankyrin repeat and KH domain containing 1)
- RPS13 (ribosomal protein S13)
- ADM (adrenomedullin)
- AP3B1 (adaptor related protein complex 3 subunit beta 1)
- RPL9 (ribosomal protein L9)
- HDLBP (high density lipoprotein binding protein)
- LAMB3 (laminin subunit beta 3)
- ENO2 (enolase 2)
- SEC22A (SEC22 homolog A, vesicle trafficking protein)
- TMED9 (transmembrane p24 trafficking protein 9)
- RPL37 (ribosomal protein L37)
- GNAS (GNAS complex locus)
- RPL36 (ribosomal protein L36)
- SEC63 (SEC63 protein translocation regulator)
- RPL5 (ribosomal protein L5)
- RPL34 (ribosomal protein L34)
- TTC3 (tetratricopeptide repeat domain 3)
- EHD2 (EH domain containing 2)
- RPL26 (ribosomal protein L26)
- ANTXR2 (ANTXR cell adhesion molecule 2)
- BIRC6 (baculoviral IAP repeat containing 6)
- RPS15 (ribosomal protein S15)
- RPS3 (ribosomal protein S3)
- SLC38A2 (solute carrier family 38 member 2)
- TNKS (tankyrase)
- SEC61A1 (SEC61 translocon subunit alpha 1)
- GNB1 (G protein subunit beta 1)
- RPL37A (ribosomal protein L37a)
- HMGA2 (high mobility group AT-hook 2)
- UQCRB (ubiquinol-cytochrome c reductase binding protein)
- CHD9 (chromodomain helicase DNA binding protein 9)
- RPS24 (ribosomal protein S24)
- WSB1 (WD repeat and SOCS box containing 1)
- MYDGF (myeloid derived growth factor)
- ZMYND8 (zinc finger MYND-type containing 8)
- ATF4 (activating transcription factor 4)
- FKBP10 (FKBP prolyl isomerase 10)
- RPL11 (ribosomal protein L11)
- WASF2 (WASP family member 2)
- FBN1 (fibrillin 1)
- GOLGB1 (golgin B1)
- CMIP (c-Maf inducing protein)
- PTPRF (protein tyrosine phosphatase receptor type F)
- KDM3A (lysine demethylase 3A)
- EFNA5 (ephrin A5)
- DOCK5 (dedicator of cytokinesis 5)
- ANKRD11 (ankyrin repeat domain 11)
